BRD-K49866472
Homo sapiens, Harmonizome dataset LINCS L1000 CMAP Chemical Perturbation Consensus Signatures

Set type: small molecule perturbation
Association: gene-small molecule associations by differential expression of gene following small molecule perturbation
Measurement: gene expression by L1000 assay

Increased expression (30):
- MAP4K4 (mitogen-activated protein kinase kinase kinase kinase 4)
- HSPA8 (heat shock protein family A (Hsp70) member 8)
- FAF2 (Fas associated factor family member 2)
- TRPV1 (transient receptor potential cation channel subfamily V member 1)
- GRK4 (G protein-coupled receptor kinase 4)
- NFE2 (nuclear factor, erythroid 2)
- EVI5 (ecotropic viral integration site 5)
- KIF1A (kinesin family member 1A)
- SLC6A1 (solute carrier family 6 member 1)
- ALDOA (aldolase, fructose-bisphosphate A)
- SNHG32 (small nucleolar RNA host gene 32)
- CAMK2N1 (calcium/calmodulin dependent protein kinase II inhibitor 1)
- SLC29A3 (solute carrier family 29 member 3)
- CD1D (CD1d molecule)
- SS18L1 (SS18L1 subunit of BAF chromatin remodeling complex)
- MAT2A (methionine adenosyltransferase 2A)
- LMO2 (LIM domain only 2)
- PPP2R1B (protein phosphatase 2 scaffold subunit Abeta)
- RNF8 (ring finger protein 8)
- TMEM120B (transmembrane protein 120B)
- CCNI (cyclin I)
- MYCN (MYCN proto-oncogene, bHLH transcription factor)
- ELOVL2 (ELOVL fatty acid elongase 2)
- VNN1 (vanin 1)
- EPHA3 (EPH receptor A3)
- UIMC1 (ubiquitin interaction motif containing 1)
- DHX35 (DEAH-box helicase 35)
- RGS11 (regulator of G protein signaling 11)
- SULT1E1 (sulfotransferase family 1E member 1)
- FGFR2 (fibroblast growth factor receptor 2)

Decreased expression (45):
THAP11, PUF60, TOPBP1, COPB2, B4GALNT1, METRN, GUCY1A2, MEF2C, DIO3, LYZL6, EFR3A, OTUB1, ADAMTS13, CD47, TK1, GP2, PGAP4, ACVR2B-AS1, PDE4A, AOC4P, SLC5A7, ELAC1, OR7C2, TMPRSS4, EPOR,
ENOSF1, ZNF816, PLCB3, DNAJA3, CYRIB, TRPV5, HPRT1, RARB, POU6F1, PSMD9, SLC25A30, ZNF507, GTF2I, PPP1R12B, VEGFD, BTG2, SLC45A2, LRFN4, IRF4, BTRC
